# Fostamatinib (disodium hexahydrate)_J82

Organism: Homo sapiens
Source: Harmonizome dataset Tahoe Therapeutics Tahoe 100M Perturbation Atlas
Set type: drug perturbation
Association: gene-drug perturbation associations by differential expression of gene following drug perturbation
Measurement: gene expression by RNA-seq

Fostamatinib (disodium hexahydrate) perturbation in J82 cell line (Tahoe Therapeutics)

Increased expression (100):
FTL, GAPDH, MT2A, UGCG, RPS6, HSP90B1, B2M, PTMA, HSP90AA1, FTH1, HSP90AB1, NPM1, FOSL1, RPLP2, SQSTM1, SET, RPS8, UBA6, RPL35A, SLC2A3, RPL12, GOLGA4, EIF1, IFI6, RND3,
NAP1L1, HSPA5, RPL23, DEK, ZFP36L1, RPS12, RPL37A, KTN1, KMT2E, RPLP1, HSPD1, ABTB2, RPS3, ZNF292, RPL19, RPL11, RPL5, RPS19, ARRDC3, RPL26, IFITM3, GBE1, YBX1, RPS17, RPL31,
HLA-A, VIM, RACK1, CCNL1, RPS2, RPL35, IRS2, ERRFI1, LUC7L3, TOP2A, UBC, RPS14, PLIN2, MXI1, PNRC1, ANP32B, TPT1, RIOK3, RPL7A, PABPC1, PCBP2, ANKRD33B, ITGA2, RPL32, RPL9,
RYBP, MARCKS, HMGB2, RPS23, HSPH1, MYL6, TPR, RPS27, PNISR, TPM3, RPS11, TMF1, PSMA7, TKT, GPRC5A, BASP1, TFG, RPL30, RPL36, BHLHE40, RPS13, RPS27A, SEPTIN7, RSRC2, RPL17-C18orf32

Decreased expression (100):
FN1, NALF1, EXT1, ABI3BP, IGFBP3, GLIS3, TRIO, PHACTR1, DLG1, RBMS3, ERBIN, PLCB4, SMURF2, SERPINE1, CCBE1, F3, ASAP1, DST, COL5A1, ZNF804A, STARD13, SEMA5A, RAI14, OSMR, SAMD12,
FLNB, SLIT2, ADAMTS6, AHNAK, PALM2AKAP2, VEGFC, PTK2, MAP1B, LOX, PTPRG, FSTL1, SLC12A8, LYPD6B, LIMCH1, DIAPH3, TGFB2, LPP, WNT5B, TMEM178B, FARP1, ABCA1, TXNRD1, PARD3B, GNB1, POSTN,
UGGT2, FOXP1, SIPA1L3, MAP4, MICAL2, AGAP1, CCND1, DPYD, TENM3, ASPH, CAVIN1, IGFBP5, SMYD3, TMSB4X, PRRC2B, PTPRF, SCD, AKT3, COL4A2, PHLDB2, ZFAND3, MAML2, ERC1, NRG1, MYLK,
EIF4G3, RASAL2, LAMC1, NDRG1, TANC2, ZBTB20, CUL4B, BCAT1, SBF2, TNS3, PRUNE2, ADARB1, CAST, CD44, FER, CTSD, FRMD4A, CDK6, SULF1, BMPER, ARFGEF2, FAF1, LARP4B, PACS1, COL5A2
